Goserelin (acetate)_CHP-212
Homo sapiens, Harmonizome dataset Tahoe Therapeutics Tahoe 100M Perturbation Atlas

Goserelin (acetate) perturbation in CHP-212 cell line (Tahoe Therapeutics)

Set type: drug perturbation
Association: gene-drug perturbation associations by differential expression of gene following drug perturbation
Measurement: gene expression by RNA-seq

Increased expression (100):
AKAP12, TLE4, VCL, FMN1, RPS6, HNRNPA2B1, HSP90AB1, ZSWIM6, B2M, VMP1, RPS3, LPIN1, STAT1, STAT3, RIGI, DST, PLAT, PTPRK, ACTG1, GBE1, CTSB, RPL35A, RPL26, RNF213, EIF2AK2,
MYH9, PTMA, NPAS2, RPL23, RAD51B, ANTXR1, TPT1, ATP2B1, ASPH, NUCKS1, RPL34, HIVEP2, SP100, RPS12, CTNNB1, PLPP1, RPL37A, NR4A3, RPS8, UBR5, PCBP3, KTN1, RPL19, PCBP2, LUC7L3,
GOLGB1, PARP14, RBM39, TPR, SLIT2, NALF1, HNRNPU, TOMM20, STK38L, NAP1L1, RABGAP1L, NPM1, MYO6, APLP2, MACF1, BRD2, CENPF, RPS27A, ATXN1, FERMT2, HSPA8, MYO1E, CTNND1, CSNK1A1, MX2,
RACK1, FNBP1, NFE2L1, SPTBN1, EXT1, RPS2, PTPRD, DNAJC5, KLF7, ZMIZ1, PDE3A, TRIO, RPL5, KDM4C, RPL36, TIMP3, HNRNPH1, RPS19, RPS21, RPL11, PEAK1, BNIP3, SENP6, IFIT3, DDX60L

Decreased expression (100):
- IGF2 (insulin like growth factor 2)
- NRG1 (neuregulin 1)
- DDX1 (DEAD-box helicase 1)
- MEIS2 (Meis homeobox 2)
- B3GALT1 (beta-1,3-galactosyltransferase 1)
- CADM2 (cell adhesion molecule 2)
- P4HB (prolyl 4-hydroxylase subunit beta)
- SYT1 (synaptotagmin 1)
- REV3L (REV3 like, DNA directed polymerase zeta catalytic subunit)
- GULP1 (GULP PTB domain containing engulfment adaptor 1)
- MSI2 (musashi RNA binding protein 2)
- HSPA5 (heat shock protein family A (Hsp70) member 5)
- MAP1B (microtubule associated protein 1B)
- PHLDA1 (pleckstrin homology like domain family A member 1)
- PABPC1 (poly(A) binding protein cytoplasmic 1)
- GNAS (GNAS complex locus)
- CD36 (CD36 molecule (CD36 blood group))
- ATXN10 (ataxin 10)
- NREP (neuronal regeneration related protein)
- TAF1D (TATA-box binding protein associated factor, RNA polymerase I subunit D)
- SEC31A (SEC31 homolog A, COPII component)
- PTPN13 (protein tyrosine phosphatase non-receptor type 13)
- SCN9A (sodium voltage-gated channel alpha subunit 9)
- SREBF2 (sterol regulatory element binding transcription factor 2)
- NBEA (neurobeachin)
- KPNB1 (karyopherin subunit beta 1)
- EDEM3 (ER degradation enhancing alpha-mannosidase like protein 3)
- TNKS (tankyrase)
- TENT5A (terminal nucleotidyltransferase 5A)
- USP3 (ubiquitin specific peptidase 3)
- COL4A5 (collagen type IV alpha 5 chain)
- PDZRN3 (PDZ domain containing ring finger 3)
- FKBP1A (FKBP prolyl isomerase 1A)
- CACNA2D1 (calcium voltage-gated channel auxiliary subunit alpha2delta 1)
- COL4A6 (collagen type IV alpha 6 chain)
- ZCCHC7 (zinc finger CCHC-type containing 7)
- RPS24 (ribosomal protein S24)
- GPC6 (glypican 6)
- CDON (cell adhesion associated, oncogene regulated)
- ZNF124 (zinc finger protein 124)
- SAMD5 (sterile alpha motif domain containing 5)
- ADAMTS19 (ADAM metallopeptidase with thrombospondin type 1 motif 19)
- USP34 (ubiquitin specific peptidase 34)
- MBD5 (methyl-CpG binding domain protein 5)
- AHR (aryl hydrocarbon receptor)
- TCERG1 (transcription elongation regulator 1)
- SMARCC1 (SWI/SNF related BAF chromatin remodeling complex subunit C1)
- GAREM1 (GRB2 associated regulator of MAPK1 subtype 1)
- DTNA (dystrobrevin alpha)
- RPTOR (regulatory associated protein of MTOR complex 1)
- FNBP4 (formin binding protein 4)
- KCNIP4 (potassium voltage-gated channel interacting protein 4)
- CDC27 (cell division cycle 27)
- CDH2 (cadherin 2)
- SOS1 (SOS Ras/Rac guanine nucleotide exchange factor 1)
- DLC1 (DLC1 Rho GTPase activating protein)
- ACBD3 (acyl-CoA binding domain containing 3)
- IARS1 (isoleucyl-tRNA synthetase 1)
- LRFN5 (leucine rich repeat and fibronectin type III domain containing 5)
- TBL1XR1 (TBL1X/Y related 1)
- SETD5 (SET domain containing 5)
- SEPTIN2 (septin 2)
- PCDH9 (protocadherin 9)
- CARD16 (caspase recruitment domain family member 16)
- XPR1 (xenotropic and polytropic retrovirus receptor 1)
- ADGRL3 (adhesion G protein-coupled receptor L3)
- SSBP2 (single stranded DNA binding protein 2)
- PHKB (phosphorylase kinase regulatory subunit beta)
- PIBF1 (progesterone immunomodulatory binding factor 1)
- RFX7 (regulatory factor X7)
- PLEKHA5 (pleckstrin homology domain containing A5)
- NUP160 (nucleoporin 160)
- CSMD3 (CUB and Sushi multiple domains 3)
- TMEM123 (transmembrane protein 123)
- WDR45B (WD repeat domain 45B)
- MYLK (myosin light chain kinase)
- SLC8A1 (solute carrier family 8 member A1)
- EVL (Enah/Vasp-like)
- LRPPRC (leucine rich pentatricopeptide repeat containing)
- HMGA1 (high mobility group AT-hook 1)
- SSH2 (slingshot protein phosphatase 2)
- UBA6 (ubiquitin like modifier activating enzyme 6)
- EYA4 (EYA transcriptional coactivator and phosphatase 4)
- PPP1R15B (protein phosphatase 1 regulatory subunit 15B)
- DISP1 (dispatched RND transporter family member 1)
- UNC5C (unc-5 netrin receptor C)
- ATRNL1 (attractin like 1)
- ACACA (acetyl-CoA carboxylase alpha)
- NUP58 (nucleoporin 58)
- TFDP2 (transcription factor Dp-2)
- TET2 (tet methylcytosine dioxygenase 2)
- KIF26B (kinesin family member 26B)
- SCFD2 (sec1 family domain containing 2)
- GAS7 (growth arrest specific 7)
- SEC24D (SEC24 homolog D, COPII component)
- LGR5 (leucine rich repeat containing G protein-coupled receptor 5)
- KIF26A (kinesin family member 26A)
- CNOT1 (CCR4-NOT transcription complex subunit 1)
- PRKDC (protein kinase, DNA-activated, catalytic subunit)
- SH3PXD2B (SH3 and PX domains 2B)
